Gene list: 4-Nitropiazthiole
Species: Homo sapiens
Database: Enrichr library Proteomics Drug Atlas 2023
Set type: proteins whose abundance changes after treatment with a compound
Resource: https://www.nature.com/articles/s41587-022-01539-0

Up-regulated or higher (146):
ABCB6, ABHD4, ADAM17, AEN, ALAS1, APOBEC3B, ASF1A, ATF3, ATG4A, ATP6V0D1, B3GLCT, B4GALNT1, BAG3, BAG4, BCL2L12, BFAR, BHLHA15, BLVRB, BRCA2, CASP4, CBR3, CCN1, CCNDBP1, CCNE1, CCSER1,
CDK6, CEBPB, CHP1, CHURC1, CLU, CNST, COPS4, COPZ1, CPPED1, CTSV, CYCS, CYP4F11, CYP4F22, DERPC, DGCR8, DIP2C, DNAJB4, DNLZ, E2F2, E2F8, ELAC1, FBXL3, FBXO17, FBXO30, FGFR1OP2,
FIG4, FTH1, FTL, FUBP1, GCH1, GCLC, GCLM, GDF15, GPAT3, GPC1, GPN2, GSR, GUCD1, GULP1, HMOX1, HTATIP2, IKBKG, IRS2, ITPRIPL1, KCTD6, KCTD9, KIAA1217, KIFC3, KLHL20, LAMA3,
LAMB3, LAPTM4A, LEPROTL1, LGALS8, LRRC41, MAFF, MAP1LC3B2, MAP2, ME1, MLH3, NCOA7, NKIRAS1, NQO1, NQO2, NUMBL, OIP5, ORC1, PDCL, PIR, PLEKHO2, POLR3C, PPIE, PRAME, PROS1, PSRC1,
PUM1, R3HCC1L, RAET1G, RHBDD1, RNASEL, RNF139, RNF216, SEPTIN5, SESN2, SLC7A11, SPATA13, SPRYD7, SQSTM1, SRXN1, STBD1, STEAP1, SYDE1, SYTL3, SYTL4, TBC1D31, TBPL1, TGFBRAP1, TICRR, TMEM9, TMUB1,
TRAF3IP2, TRAPPC2L, TRIM16, TROAP, TSPYL2, TXNRD1, TYRO3, UBE2A, UBE2G1, UGDH, UPP1, USP33, WDR45, ZDHHC21, ZFP36, ZFP62, ZNF268, ZNF567, ZNF746, ZRSR2, ZUP1

Down-regulated or lower (143):
PEG10, LIMS1, NOS1AP, DTWD2, ZNF618, TMEM179B, RAB38, BANF1, SPRTN, TYSND1, IMPACT, MEGF8, ZG16B, PTTG1IP, KLF4, USP19, EPHB2, TK2, MARCKSL1, DENND5B, NUCKS1, ZNF827, ZNF460, RCCD1, HOXB8,
GALK2, DXO, STMN2, ADIRF, ZNRD2, HINT2, MCM9, FRAS1, COL6A1, LAMC2, TMCO6, N4BP2, SENP7, SORL1, PER1, OSBPL5, RAI1, NT5E, TSTD1, CSRP1, RNF14, PTMA, ZFAND6, MT1E, GALT,
LTBP3, BRK1, MYT1, FAM171A1, XXYLT1, H1-0, ZNF146, CMC1, FHL3, FRMD5, PPL, KITLG, SEC61B, LTBP4, ITGB4, PLEC, TNFRSF6B, CDK18, DEPDC1, PACC1, TMSB10, SUPT3H, ABHD14A, EXD2, POLR2M,
SUMF1, ARIH1, GCAT, GRAMD4, EPB41L4B, FAAH, PHKA2, JMJD8, RABGAP1L, CFDP1, STARD7, PLPP3, RNF220, MT1X, SDHAF3, MAZ, TM7SF2, VAPA, AHNAK2, PTMS, MXRA7, ALG5, PDK1, TTN, VSNL1,
ZNF652, PLOD2, DTNB, NEK4, SLC30A9, CYP51A1, SORT1, PHF5A, KDM5A, GLG1, MAGI1, S100A6, ZMYM3, CHID1, TCF7L2, MPV17, KMT5A, MYORG, TJP3, NAA80, SOX4, TIAM1, WDR19, WNT16, ZNF428,
AKAP12, AHR, FBXW4, TNS4, CES3, PRR3, ADPRH, MT2A, ACAD10, FCHO2, ALPK3, CERCAM, NR1D1, TST, MARS2, AGRN, SBF2, TECPR1
